# LJP009 A549 24H-PF-3758309-0.37

Organism: Homo sapiens
Source: Enrichr library LINCS L1000 Chem Pert
Set type: genes differentially expressed after treatment with a drug or compound
Resource: https://clue.io/

Up-regulated or higher (20):
H1-2, TSPAN4, SFTPA2, VNN1, H2BC6, HOPX, MYBL1, CDC42EP3, RBKS, SFTPD, H2BC12L, GADD45B, LHFPL6, TUFT1, COL4A1, ITGA3, H2BC5, H2BC12, CCND1, LIMCH1

Down-regulated or lower (17):
ARL4C, CALB1, CLC, DDIT4, EIF5, ENPP2, H1-0, HERPUD1, ITGAE, LMO4, PCK2, PLCXD1, PSAT1, PSD3, RCBTB2, SCG5, SPRY2
